# CPC014 MCF7 6H-s1019-10.0

Organism: Homo sapiens
Source: Enrichr library LINCS L1000 Chem Pert
Set type: genes differentially expressed after treatment with a drug or compound
Resource: https://clue.io/

Up-regulated or higher (27):
ADH5, AKT3, ALDOB, AMT, ANKRD12, AP2S1, APBB2, APOOL, ASRGL1, C2orf72, CACTIN, CASKIN2, CD81, CELF2, CLN3, CRB1, CRTC3, CRY2, DTL, EP300, ERLIN1, ITGA2, MAP2K4, PROS1, PTK2B,
PTPN21, USP14

Down-regulated or lower (17):
ALX3, ANO10, BEX4, C2, CCDC40, CNOT4, COL4A6, CPOX, DCAF7, DPP6, EED, HOXA10, NOSIP, OPLAH, RAI14, SMC3, TLE1
